SU-16f
Homo sapiens, Enrichr library LINCS L1000 Chem Pert Consensus Sigs

Set type: genes differentially expressed after treatment with a drug or compound
Resource: https://maayanlab.cloud/sigcom-lincs/#/Download

Up-regulated or higher (237):
ACAA1, ACO2, ACSL1, ACTA1, ADCY1, ADGRF5, AGR2, AP3D1, APBB2, APLP1, ASNS, ASPM, ASS1, ATP1A2, ATP2A2, ATP8A1, AURKB, AUTS2, AZGP1, BASP1, BCAM, CA11, CACNA1D, CARTPT, CBS,
CBX5, CCDC86, CCNB2, CD55, CD74, CDC20, CDC42EP3, CEMIP, CEP55, CFB, CHAC1, CHGB, CIT, CITED2, CKM, CLDN10, CLU, CMTM6, CNPY3, COL1A2, COL4A5, CPA3, CPB1, CPD, CPE,
CRABP2, CRISP3, CRYM, CTH, CTSZ, CXCL1, DACH1, DDAH1, DEPTOR, DHCR24, DHCR7, DLC1, DLK1, DNAJC12, DNAJC6, DOCK4, DOCK9, DUSP2, EIF3A, ELL2, ELN, ELOVL5, ENPP2, EPHB2, EPHX1,
ESPL1, ESRP1, F3, FAM3C, FBN2, FBXO21, FLRT3, FZD6, GALNT14, GALNT3, GMPR, GNA11, GOT1, GPR37, GRB10, GRIA2, HDC, HLA-C, HMG20B, HMGA2, HOXD1, HSPA8, IDO1, IFITM1, IFITM2,
IFITM3, IFRD1, IFRD2, IL1R1, INPP5A, KAZN, KCNJ2, KCNK3, KIF14, KLHDC3, KRT18, KRT19, LCN2, LEF1, LIMCH1, LONP1, LOX, LPIN1, LRIG1, LRP2, LRRC17, LYST, MAMLD1, MAP2K2, MAP3K5,
MAP7, MB, MGLL, MID1IP1, MLPH, MN1, MUC16, MYBPC2, MYH10, MYOF, NAV3, NBL1, NCSTN, NEFH, NEK2, NFE2L2, NLK, NPY, NR1H2, NR4A1, NR4A2, NUSAP1, NXN, OAT, OSR2,
P2RX5, P3H2, PABPC4, PCK2, PCOLCE, PCSK1, PDGFRA, PDZD2, PDZRN3, PEG10, PFKM, PGBD5, PHACTR2, PHGDH, PLAT, PLK2, PLPP3, PLXNB2, PON3, PPM1H, PRPF8, PSAT1, PXDN, PYCR1, RHOBTB3,
RND3, ROBO1, RRP12, RTN2, SC5D, SCAMP4, SCGB1A1, SEMA3C, SERPINA1, SERPINE2, SERPINI1, SFRP1, SH3BP4, SHMT2, SIRT3, SLC14A1, SLC1A3, SLC7A1, SLC7A11, SLC7A5, SMARCA1, SMC4, SNAP25, SPATS2L, SPG11,
SPINT1, SPRY1, SPRY2, ST18, ST6GALNAC5, STAM, STC1, STC2, SVIL, SYNE1, SYT1, TBC1D16, TBX3, TFPI2, TGFB1, TGFBI, TGM2, TMEM260, TMPRSS2, TNFRSF11B, TNNC1, TNNC2, TPBG, TPD52L1, TRIB2,
TRIB3, TSPAN13, TSPAN4, TTN, TUBB3, TULP4, VLDLR, VTCN1, WLS, YBX3, ZBTB38, ZFP36L1

Down-regulated or lower (245):
U2AF1, CA12, CRP, NPY1R, PLGRKT, S100A8, MT1G, SNRPD2, AIF1, STX12, GOLGA8H, CRIP2, ARL6IP5, DSC1, MATN2, TYRP1, PKP1, SPINK1, DEPP1, PCOLCE2, ENO2, RPS27L, LAPTM5, SRSF5, FASTKD5,
PHF20, DNAJC7, MT1E, SULT1A1, ASPN, RBM22, SCRG1, PALLD, COQ10B, FGB, F2R, HERC5, DCUN1D1, PLA1A, UGT2B4, FABP4, REG1A, E2F2, DSTN, ITGB2, OFD1, MX2, EIF2S3, KRT14, CSTB,
F2RL1, ANG, UQCRH, MAFB, EIF4E2, PIR, CLEC3B, FCER1G, MT1F, TRMT2B, CCL21, ITGBL1, KDSR, SNRPF, ABCG2, ARPC2, TM4SF4, PLOD2, PPP1R13B, NMT2, NRN1, RARRES2, MFAP5, NPIPB3, FAR2,
AK4, DIO2, SELPLG, CDKN1A, KLF6, IL33, ARHGEF6, KRT10, ALOX5AP, ABHD6, USP7, ARL6IP1, BIRC3, NMB, TYROBP, IFI27, ANXA10, MMP9, MRPS16, EMP3, SINHCAF, TRAPPC3, CASP2, GPX2, FEZ1,
KLF4, UGCG, KRT1, HAL, ADAMTS5, CFD, AREG, CDR2, NDUFC1, SSR3, TRPM4, ST3GAL6, AKR1B10, MPHOSPH8, AHNAK, TUBA1A, APOC2, COL10A1, MGP, NDUFAB1, BFAR, EFEMP1, IL2RG, CSNK1A1, APOC1,
NSG1, HPGD, RELN, ATP5MG, TNFAIP8, HCK, PDCD4, ATP2B4, FAM162A, PLSCR4, TTC1, IL18, SLC6A8, OSTM1, BCL3, SOD1, TMT1A, IGFBP2, LYZ, NDUFS4, RAMP1, HILPDA, MFAP3L, FHL1, FERMT1,
MSX1, GAL, LAMC2, LRP4, COX7C, TFPI, EAPP, ENY2, VCAM1, ACOT9, CSTA, TMEM45A, HOPX, CPQ, THBS2, MAOB, LSM5, LTB, CIAPIN1, ISG20, LST1, CYBB, CCL5, SRGN, HAMP,
ADH1B, GMFG, S100A10, GRB14, SP110, CRYAB, PSMA7, MCAM, PRSS21, PLN, SLC16A1, RWDD1, IFI6, COXFA4L2, RELB, NNMT, EPPK1, DSG1, MT1X, KMO, PLAAT3, CCNB1, CCN3, ERGIC2, GTF3A,
SAMHD1, TSPAN8, XPO7, NFIB, AHNAK2, GPNMB, MT1H, FGL1, CRIP1, GOLGA8A, NKG7, SERPINB5, MT1HL1, PARN, ARMCX6, SPINK5, RPS26, EFEMP2, KCTD12, CES1, COX7A1, RAB29, F13A1, CXCL14, LGALS4,
FGA, EGLN1, BCHE, ADH1C, MT2A, CALML5, RRAGC, HS3ST1, C9, ABCA8, THBD, POSTN, TAGLN2, RPP38, PPARG, ADIRF, LY6D, FCGBP, MAOA, PI3
